Gene list: Regarding Adrenal Contribution Steroid GSE117771 1
Species: Mus musculus
Database: Enrichr library RNAseq Automatic GEO Signatures Mouse
Study: GSE117771
Set type: genes differentially expressed between conditions of a GEO RNA-seq study

Up-regulated or higher (250):
Htr3a, Unc13a, Tro, Pianp, Adcy4, Fblim1, Gtf2ird1, Jag2, Slc1a1, Bbs1, Synpo, Tjp2, Snrk, Pcdh1, Vwf, Lman2l, Xkr7, St6galnac1, Prss35, Kcnc4, Kcnk9, Thbd, Amotl1, St18, Ggcx,
Chrnb1, Gm28035, Hmox1, Pdgfrb, Abi2, Lynx1, Vwa1, Vat1l, Adam12, Il6ra, Fgf11, Slc6a17, Arap2, Sema5b, Eng, Ugcg, Atp10d, Steap4, Dennd2a, Prkar2b, Nptx1, Dgkh, Jak3, Aldh1a1, Aif1l,
Gpr4, Cbl, Eno2, Ehd2, Slc30a2, Mall, Nav1, Tcf7, Nol4l, Plce1, Rasgef1c, Rab3c, Ppp2r2c, Grb14, Apln, Rps6ka2, Gramd4, Slc22a23, Exoc3l, Acvr1c, Efr3b, Rrad, Crym, Acot12, Serpinh1,
Mc5r, Pcdh7, Sh3pxd2a, Clic4, Coro2b, Adgrg1, Sez6l, Adcyap1r1, Rhcg, Dgkk, Notch4, Pde4d, Flrt1, Tgm2, Pxn, Erlin1, Pnma8b, Tmem74, Ank1, Chd9, Shh, Cited1, Arhgap24, Zbtb40, Col5a2,
Mtcl1, Slitrk6, Acvr1, Nt5e, Pfkfb2, Lrg1, Ift80, Syn2, Lmtk2, Arhgap31, Khdrbs3, Lsr, Jam2, Osbpl6, Acss3, Spry1, Frmd6, Ppl, Trim24, Phospho1, Rragd, Adgra1, Sgcd, Ret, Stk32a,
Adra1d, Grin3b, Osbp2, Htt, Tbc1d9, Hsdl2, Tshr, Sema3g, Ttbk1, Rin3, Vdr, Flnb, Palld, Plekha6, Pitpnm3, Hp, Col28a1, Ankrd13a, Slc18a2, Itga1, Nos3, Gpr146, Mtcl3, Ints2, Plxna3,
Rtl5, Perm1, Shox2, Stard13, Inf2, Cd14, Ubr4, Hr, Strc, Disp2, Adcy7, Fer1l5, Kctd11, Nags, Cad, Bcl2l13, Hspb1, Slc12a4, Cx3cl1, Slc12a2, Serpina6, Slc46a1, Chn2, Mgarp, Kcnk1,
Piezo1, Medag, Tlcd5, Agpat4, Tmem37, Col6a3, Tuba8, Pde5a, Grep1, Osmr, Slc38a11, Adra1a, Cyyr1, Plec, Kcnmb4, Tpm2, Fbln2, Bspry, Pak3, Tmem200a, Trim8, Ankrd45, Simc1, Csf2rb2, Lmln,
Tubb3, Nxph3, Urb1, Flnc, Ptpn11, Acan, Ttll7, Col4a1, Trank1, Ldb3, Ptprb, Arsi, Ssh2, Acss1, Sox5, Slc16a1, Alpl, Tub, St6galnac2, Gcnt2, Dsg2, Hid1, Ncs1, 5031439G07Rik, Cacng8,
Tctn1, Lrrc32, Ece2, Atp8b2, Abcc5, Enah, Nabp1, Rbpms2, Col16a1, Ctxn3, Dusp18, Itpk1, Lgi4, Erc1, St8sia5, Xkr5, Lrrn4, Syt4, Ark2c, Pdlim1, Greb1, Fnbp1l, Tnfrsf23, Mcam, Ltbp2

Down-regulated or lower (250):
4930486L24Rik Acadsb Ackr3 Adh1 Adh5 Adh7 Agk Aifm2 Ajap1 Ak3 Akr1c13 Akr1c18 Akr1cl Akr1d1 Aldh2 Aldh3b1 Ankrd55 Antxr1 Apof Appl2 Ar Asgr2 Asic1 Asl Atl2
Atp1a3 Auh B4galt2 Babam2 Bbln BC023829 Bdh1 Bend5 C1qtnf7 Ca8 Cadps2 Camk1 Carinh Cd1d1 Cd1d2 Cd244a Cd47 Cdc45 Cdca7l Cdkn1c Cfap44 Chst2 Cib4 Cimip2c Cirbp
Ckap2 Cks1b Clcn2 Clec2l Coa8 Cpt1a Cry2 Csmd2 Cst8 Ctso Cwf19l1 Cyb5b Cyp21a1 Cyp2c23 Cyp2f2 Dab1 Dazap2 Dcxr Desi1 Dhcr24 Dhrs7 Dhx58 Dlg2 Dnah9 Dnmt3l
Dpy19l1 Dut Echdc3 Emb Ephb6 Epop Fa2h Fam169a Fam174a Fdps Fetub Fgd1 Fgf9 Fndc5 Folr1 Frey1 Frmd5 Fscn1 Gabrg3 Gas6 Ggt6 Ginm1 Gjb2 Gm10182 Gm14226
Gm14592 GM28046 Gm7361 Gm8113 Gpc4 Gpt2 Gstk1 Guca1b Hcn3 Hemk2 Hmgn2 Hoxb5 Hoxb7 Hsd17b1 Hsd3b1 Htra4 Ica1 Igsf11 Igsf8 Iqck Iscu Kcnip1 Lipa Lipk Lmo4
Lratd1 Lrrk2 Lrrn1 Ly6h Lypd6 Magohb Man1a Map6d1 Mc2r Mdp1 Med30 Meiob Mgst1 Mif4gd Mims1 Mmel1 Mrps34 Ms4a10 Ndrg2 Necab2 Nek2 Nf2 Nr0b1 Nrbp2 Nrep
Nrip2 Nt5c Nudt11 Nxn Oxtr Pacsin3 Paics Pbk Pcdhga8 Pde7a Pde8b Pdgfd Pdzrn3 Pex16 Pik3c2g Pip5k1b Pipox Pla1a Plaat1 Pld6 Plpp2 Pm20d1 Pon3 Ppp1r14c Ppp3ca
Prdx6 Prelid2 Prkab1 Prodh Prr16 Prxl2b Psd3 Psme1 Ptpn5 Pyroxd2 Rac3 Rapgef4 Rbbp8 Rcc2 Rdh1 Reep1 Rgs12 Rhd Rnf181 Sag Rrm2 Sbsn Sec24d Selenbp1 Serpinb1a
Serpinb6a Sh2d4a Sin3b Slc25a12 Slc25a17 Slc25a45 Slc47a1 Slc6a15 Slco2b1 Smpdl3b Sms Snrpg Xdh Spag5 Spry3 Sptlc2 Srd5a1 Srd5a3 Ssu2 Tafa5 Tcf24 Tchhl1 Tektip1 Tfpi Tmem139
Tmem154 Tmem220 Tmem50a Tmem98 Tmprss6 Tnfrsf8 Tnfsf13b Tom1l1 Top1mt Tpk1 Trim12c Ttc12 Ttc36 Txndc2 Ube2e2 Ugt1a1 Ugt3a2 Unc93b1 Vegfc Vegfd Vnn3 Xrcc6 Xrra1 Zdhhc24 Zfp750
